Set: cephaeline-3290
Species: Homo sapiens
Database: Harmonizome dataset CMAP Signatures of Differentially Expressed Genes for Small Molecules
Set type: small molecule perturbation
Association: gene-small molecule associations by differential expression of gene following small molecule perturbation
Measurement: gene expression by microarray

Increased expression (96):
S100A8, H2BC7, EGR1, KLF10, PNRC1, GADD45G, H4C8, CLK4, ZNF79, TXNIP, TNFAIP2, ID3, BHLHE41, TUFT1, H1-3, IKBKE, JUNB, MAFF, TNFAIP3, ID2, HIVEP2, RND1, EFNA1, CD83, PER1,
IL6, CCNL1, ID4, PSMB9, BCL3, H3C2, ITGAM, ZNF34, CYP1B1, DUSP1, SFPQ, H2AC14, NFKBIE, ZNF408, ZNF764, EPHA2, LTB, TNF, DHRS2, H2BC11, ELF3, H1-2, ICAM1, PLA2G4C, BHLHE40,
STYK1, ZNF750, GADD45B, SPRY4, H2BC21, KHDRBS1, ADM, IER2, NEDD9, LPXN, BIRC3, ARID4A, H2BC15, CSF1, CDKN2AIP, ATF3, ADPRM, TAP1, SLC9A8, JUN, CYLD, HROB, SIRT4, HES1, IL32,
NKX3-1, H2AC6, TIPARP, ID1, NFKBIA, CYP1A1, ZMYM5, H3C10, IRF1, H4C3, PSPC1, DLX2, RELB, SLC16A6, H2AJ, PPP4R3A, H2BC17, CCN2, NFKB2, PPP1R15A, DUSP6

Decreased expression (97):
ABCD3, ADGRA3, AGAP1, AGPAT5, AMIGO2, ARB2A, ASAP1-IT1, ATG16L1, BCORL1, BTF3P12, C1orf216, C5AR2, CBX6, CCNE1, CCNG1, CD302, CDC50A, CELSR2, CROT, CRTAP, CRYZ, CSTA, DDX6, DIP2C, DKFZP586I1420,
DKK1, DNAJA1, EEF1AKMT3, EGLN3, EGR3, ENDOD1, ERMP1, ERN2, FAM114A1, FAM20B, FAM3C, FZD3, GLS2, GMPR, GNPDA1, HECA, HSPA1A, HSPA8, HTR1E, ITGA2, ITGA3, ITPKB, KIAA0232, LBR, LGR4,
LOC100272216, LPCAT1, LRP3, LZTS3, MACF1, MAP6D1, MAT2A, MBOAT2, MCM3AP-AS1, NETO2, NPFFR1, NPY1R, OPN3, OTUD3, PCDHB8, PCDHGB5, PCOLCE2, PIGZ, PIK3R2, PLA2G12A, PMP22, PRKX, PRSS23, PTTG3P, RAB3A,
RUFY2, SACS, SCD5, SEMA4D, SERINC5, SLC38A1, SLC38A2, SLC6A14, SLC9A2, SMPDL3B, SND1-IT1, SNHG3, SNORA21, STAM, TBC1D16, TRPV6, TSPAN5, UBL3, VGF, ZBTB44, ZMAT3, ZNF516
